Compound: scriptaid
Species: Homo sapiens
Database: DSigDB
Evidence: expression signature from Connectivity Map microarrays

Down in MCF7 cells (670):
ABCC6, ACKR3, ACTMAP, ACVR2B, ADGRA3, ADGRG1, ADNP, ADORA2B, ADRA2C, AFG2B, AIP, AKAP1, AKAP8, AMIGO2, AMOTL2, ANAPC13, ANGEL2, ANP32A, AP1S1, AP2B1, AP5S1, APH1A, ARF6, ARHGAP19, ARHGEF5,
ARID1A, ARMCX5, ARNT2, ARPC4, ARTN, ASPSCR1, ASXL1, ATAD2B, ATF1, ATF5, ATXN7L3B, B3GALNT1, B3GNT2, BANP, BATF, BAX, BAZ1A, BCAR3, BCL2, BCL2L2-PABPN1, BCL3, BHLHE40, BICRAL, BNIP1, BPTF,
BRCA2, BRD2, BRINP3, BRWD1, BUB3, C11orf68, C2CD5, CA12, CALHM2, CAMK2N1, CAP2, CAPRIN1, CBFA2T3, CBR3, CCNA2, CCND1, CD58, CDC25A, CDC50B, CDC7, CDK10, CDK12, CDK13, CDK5RAP2, CDKN1B,
CDKN2C, CDT1, CDV3, CEBPD, CERS2, CFLAR, CHST15, CHTOP, CISH, CKAP4, CLDN3, CLN3, CLOCK, CNOT2, COA7, COBLL1, COG7, COIL, COQ7, COX20, CPSF7, CREBBP, CRTC3, CSNK1D, CSNK2A1,
CTBP1, CTBP2, CTC-338M12.4, CTCF, CTDSP1, CTPS1, CTPS2, CUL1, CUL5, CUX1, CXCL12, CYB561, CYP1B1, CYREN, DAZAP2, DCAF16, DCAF7, DCTD, DDRGK1, DDX11, DDX17, DDX23, DDX3X, DENND1B, DENND2D,
DEPDC1, DGCR8, DHODH, DHRS3, DHX9, DICER1, DIDO1, DKC1, DKFZP586I1420, DKK1, DNAJB12, DNAJC2, DNAJC22, DNAJC7, DNMT3A, DPH1, DUSP12, DUSP3, DUSP4, DYRK1A, DYRK2, E2F3, E2F8, ECPAS, EEF1D,
EFNA1, EFNA5, EGR3, EHBP1, EIF4A1, EIF5A, ELF1, ELF4, ELK4, EMG1, ENC1, ENOSF1, EP300, EPN3, EPS8L1, ERBIN, ERI2, ESR1, ESRP2, EVPL, EXOSC10, EXOSC4, EXOSC8, F12, FAM193A,
FAM20B, FAM30A, FAS, FASTKD2, FBXO11, FBXW4, FERMT1, FHL2, FJX1, FMC1-LUC7L2, FNBP4, FOXA1, FOXC1, FOXD1, FUBP1, FXYD3, GABPB1, GATA3, GATD3, GCOM1, GINS3, GMEB2, GOSR1, GPR107, GPRC5C,
GREB1, GSE1, GTF2I, GTF2IRD1, GTF3C2, GTPBP8, HCFC1, HGH1, HIRA, HIRIP3, HIVEP1, HIVEP2, HMGXB4, HNRNPF, HNRNPL, HOXB7, HOXC11, HOXC13, HUS1, IER3, IFIT5, IFNGR2, IGF1R, IGFBP4, IL27RA,
ILF3, INAVA, INHBB, INPP4B, INPPL1, INTS14, INTS3, INTS6, IRS1, IRX4, IRX5, ITPKB, ITPKC, ITSN2, JADE1, JADE2, JAK2, JRK, KANK1, KAT2A, KAT5, KAT6B, KBTBD2, KCNK1, KCTD15,
KDM3B, KEAP1, KHNYN, KIF15, KIF22, KIFC1, KMT5B, KPNA1, KPNB1, LANCL2, LARP1, LARS2, LCMT2, LGALSL, LINC00273, LMNB1, LOC100506403, LOC101060521, LOC441155, LPAR2, LRFN4, LRP8, LRRC41, LRRC8D, LSM12,
LTBR, LUC7L2, LY6G5C, MACROH2A2, MAN2A2, MAP3K4, MAP4K5, MAU2, MCM9, MDC1, MED13L, MED16, MEPCE, METTL1, METTL8, MEX3C, MICALL1, MID1IP1, MID2, MIR1204, MIR1306, MIR3658, MIR664B, MKI67, MLLT10,
MLPH, MLST8, MMACHC, MOCOS, MPDU1, MPDZ, MPHOSPH9, MPPED2, MRM1, MRPS18B, MRPS22, MSL1, MSL2, MTARC1, MTCL2, MTIF2, MTMR1, MTR, MUS81, MYB, MYC, MYD88, NACA, NACC2, NBN,
NCOA2, NCOA6, NDST1, NF1, NFIB, NFIC, NFKB1, NFKBIA, NFYC, NIPBL, NMI, NMT1, NOL3, NR2F2, NR2F6, NRIP1, NRP1, NSD1, NSD2, NSMAF, NUAK1, NUBP1, NUCKS1, NUP210, NUP50,
NUP62, NXT1, OGT, OPA3, ORC2, OTUD4, OVCA2, OVOL2, P2RX4, P2RX5, P2RY2, P2RY6, PABPN1, PAF1, PAGR1, PAIP1, PARP2, PATZ1, PCBP1, PCGF1, PCGF2, PCNT, PDGFA, PDGFB, PDS5B,
PEF1, PER2, PEX14, PHF11, PHF2, PHIP, PHLDA3, PIAS3, PIK3R1, PIP5K1A, PLEKHA5, PLEKHG3, PLEKHJ1, PLK1, PLK2, PLXNB2, PNISR, POGK, POLDIP3, POLE2, POLR2M, POLR3B, POLR3E, PP14571, PPAN,
PPAN-P2RY11, PPCDC, PPIF, PPP1R26, PPP1R3D, PPP1R8, PPP4R3A, PPRC1, PRDM10, PRNP, PRR15L, PRR7, PTP4A1, PTPN9, PUDP, PUF60, PUS1, PVT1, PYROXD1, QRICH1, QRSL1, RAB2A, RABEP2, RABIF, RAD23B,
RAF1, RARA, RARG, RASGRP1, RBM10, RBM22, RBM23, RBM39, RBM4B, RBM5, RBMX, RBPMS, RCC1, RCC1L, RCHY1, RDX, RET, REV1, REV3L, RHOBTB1, RIPPLY3, RNF220, RPL10, RPL37A, RPP25,
RPRD2, RREB1, RRS1, RUNX1, RXRA, SAFB, SAMD4A, SARS2, SART3, SCAF11, SCAF8, SCARNA16, SCMH1, SCRN1, SEMA4C, SENP6, SEPHS1, SERPINH1, SETD1B, SETD4, SETDB1, SFMBT1, SGSM2, SINHCAF, SLC19A1,
SLC25A15, SLC27A3, SLC29A2, SLC35D1, SLC35F2, SLC39A1, SLC61A1, SLC6A14, SLC7A1, SLTM, SMAD1, SMAD3, SMAD7, SMAGP, SMARCB1, SMARCE1, SMG5, SMG7, SMG9, SMYD5, SNAPC5, SNHG20, SNORA48, SNORA56, SNORA67,
SNORA70, SNORD10, SNORD61, SNRNP40, SNUPN, SNW1, SPDEF, SPEN, SPHK1, SPIN1, SPIN2A, SPIN2B, SPOP, SPR, SREK1, SRRM1, SRRM2, SRSF1, SRSF4, SRSF6, SRSF7, SRSF8, ST6GALNAC2, ST7, ST7-OT3,
STAG1, STAG2, STC2, SUV39H1, SYK, SYNCRIP, SYTL2, SZRD1, TACC2, TACSTD2, TAF1D, TAF5, TAF5L, TAF6L, TASOR, TBC1D30, TBL1X, TBX2, TCERG1, TENT4A, TFAP2A, TGFB3, TGFBRAP1, TGIF1, TGIF2,
THEM6, THG1L, TIAL1, TIMM44, TLCD3A, TLK1, TLK2, TM9SF1, TM9SF4, TMEM11, TMEM223, TMEM268, TMEM35B, TMF1, TMPO, TNFRSF12A, TNFRSF1A, TNPO2, TNS3, TOE1, TOR1A, TOR3A, TP53, TP53I3, TPBG,
TRAF3IP2, TRIB1, TRIB3, TRIM13, TRIM16, TRIM27, TRIM8, TRIP6, TRMO, TRMT1, TRPS1, TRRAP, TSKU, TSSC4, TTC17, TTC27, TUBGCP3, TUG1, TXN, UBE2J1, UBE2L3, UBE2Z, UBE3A, UBL4A, UBTF,
UBXN8, UCK2, UNC50, UNKL, URB2, USE1, USP10, USP13, USP21, USP22, USP24, USP3, USP46, UTP20, UTP25, VANGL1, VAV3, VCP, VEZF1, VPS72, VRK2, VSIG10, WAC, WARS2, WDFY3,
WDR74, WEE1, XBP1, XPO1, XRCC4, YAP1, YJU2, YY1, ZBED1, ZBED5, ZBTB1, ZBTB14, ZBTB38, ZBTB7A, ZC3H11A, ZC3H4, ZC3H7A, ZCCHC8, ZFP36L1, ZFP36L2, ZFP64, ZFR, ZFYVE9, ZHX2, ZIC1,
ZMIZ1, ZMYM6, ZMYND11, ZMYND8, ZNF195, ZNF202, ZNF239, ZNF282, ZNF32, ZNF335, ZNF33B, ZNF573, ZNF586, ZNF587B, ZNF668, ZNF672, ZNF692, ZNF764, ZNF839, ZZZ3

Up in MCF7 cells (688):
AAMDC, ABHD3, ABHD6, ABTB2, ACOX3, ACSBG1, ACSL1, ACSL3, ACSL4, ACTR6, ACYP1, ADARB1, ADD3, AGFG2, AGPAT1, AGTPBP1, AHNAK2, AHR, AKAP12, AKAP13, AKR1C3, ALAD, ALAS1, ALDOC, ANGPTL4,
ANKMY2, ANKRA2, ANKRD27, ANKRD46, ANXA1, AP5Z1, APAF1, APLP1, APP, ARFGAP3, ARG2, ARHGAP29, ARHGAP45, ARHGEF10, ARHGEF3, ARID4A, ARL4C, ARL4D, ARMC1, ARMCX2, ASAP3, ASF1B, ASMTL, ATF7IP2, ATG2A,
ATG2B, ATG4A, ATOSB, ATP11B, ATP2B4, ATP6V0A1, ATP6V1C1, ATP6V1D, ATP6V1H, ATP7B, ATXN7, BACE1, BAIAP2, BAIAP3, BBOF1, BBS4, BBS7, BCL6, BCORL1, BEX4, BICD2, BIK, BMAL1, BMERB1, BMP7,
BNIP3L, BTG1, C14orf132, C1GALT1, C2CD2L, C5AR1, C8orf60, CA5B, CALCOCO1, CALM1, CALM2, CALM3, CAMK2G, CAMLG, CBFA2T2, CBLB, CCDC28A, CCN1, CCNA1, CCNE2, CCNG2, CD302, CDC14B, CDC50A, CDH18,
CDK5R2, CDK7, CDKN1A, CDKN1C, CDKN2D, CEBPB, CEP104, CEP350, CEP68, CEP70, CEP76, CEP83, CFAP20, CFAP44, CFAP69, CGRRF1, CHAC1, CHKA, CHMP1B, CHMP5, CHST12, CHUK, CIAO1, CLCN3, CLEC16A,
CLMN, CLP1, CLU, CNNM4, COL4A5, CORO1A, COTL1, CPD, CPM, CREB3L2, CREBL2, CRIPT, CRISPLD2, CRY1, CSGALNACT2, CSPP1, CSRNP2, CSRP2, CTH, CTR9, CTSV, CXADR, CYB5R1, CYLD, CYP26B1,
CYP46A1, CYP4F2, CYTH1, DAAM1, DDIT3, DEGS1, DENND3, DEPTOR, DHRS2, DIXDC1, DLX2, DMXL1, DNAAF1, DNAH3, DNAI7, DNAJB1, DNAJB4, DNAJB6, DNAJC12, DNAJC16, DNAJC6, DNMT3B, DOK4, DPYSL4, DYRK3,
DZANK1, EAF2, EDEM3, EFNA3, EFNB3, EGR1, EHD1, EIF5B, ELMO2, ELOVL4, EMC2, ENPP4, EPAS1, EPHB3, EPOR, EPPK1, ERG28, ERV9-1, ESS2, ETV5, EVI5, EXT1, EXTL2, F2RL1, F3,
FADS3, FAM114A1, FAM117A, FAM149B1, FAM53C, FAM89B, FANCE, FBP2, FBXL2, FBXO3, FGD6, FKBP14, FKBP1B, FLRT3, FN1, FSCN1, FUCA1, FYN, GABARAPL1, GABARAPL3, GARRE1, GBF1, GCA, GCDH, GCHFR,
GCLC, GDPD5, GEM, GFPT2, GLCE, GLDC, GLRX, GLS, GM2A, GMCL1, GMPR, GNA11, GNAI2, GNE, GNS, GOLGA7, GOLGA8IP, GOLGA8O, GPN3, GPR137B, GPRC5B, GRB10, GRK5, GSDMB, GSN,
GTF2B, GUSBP15, GUSBP3, GUSBP9, H1-0, H2AC25, H4C1, H4C11, H4C12, H4C13, H4C14, H4C15, H4C16, H4C2, H4C3, H4C4, H4C5, H4C6, H4C8, H4C9, HBA1, HBA2, HCFC2, HDAC3, HDAC5,
HEBP1, HERC1, HERPUD1, HEY1, HMGCR, HMGCS1, HPS5, HSD17B11, HSDL2, HSF2, HSPA13, HSPA1A, HSPA1B, HSPA2, HYAL1, IDI1, IER5, IFNGR1, IFT20, IFT22, IFT25, IFT57, IFT74, IFT88, INPP4A,
INSIG1, INSIG2, IRF6, IRF7, ISG15, JAG2, JAKMIP2, JRKL, KATNB1, KCTD13, KCTD5, KDM3A, KIAA0513, KIDINS220, KIF13B, KIF16B, KIF21B, KIF3A, KIF5C, KIFAP3, KIN, KLHDC10, KLHL24, KLHL26, LGMN,
LIMA1, LIN37, LMBR1L, LMCD1, LOC100507577, LOC100996724, LOC100996761, LOC100996792, LOC101060429, LOC642533, LOC644172, LOC728392, LONP2, LPIN1, LRRC49, LSS, LY75-CD302, LYST, LZTFL1, MAGT1, MAN1A1, MAN1C1, MAP1A, MAP1B, MAP1LC3B,
MAP2, MAP2K3, MAP2K6, MAP3K13, MAP3K3, MAP7D1, MAPK8IP1, MAPRE2, MARCHF2, MARCHF8, MARK4, MAST3, MATCAP2, MAX, MBNL2, MBOAT2, MCOLN1, MED20, MEGF9, MERTK, MFN1, MGAT2, MICA, MICB, MINPP1,
MITF, MKNK1, MKNK2, MLF1, MLXIP, MMD, MMUT, MNAT1, MOSPD1, MOSPD2, MPP2, MRPS31P5, MSH5, MSH5-SAPCD1, MSMO1, MT1H, MT1X, MT2A, MTM1, MVP, MXI1, MXRA7, MYBL1, MYO10, NAPA,
NARF, NBEA, NCOA3, NDRG1, NDRG4, NEDD4L, NEDD9, NEK1, NEK2, NES, NEU1, NIT1, NME7, NOSIP, NPC1, NPL, NR4A2, NUP62CL, NXF1, NXN, OASL, OLFML2A, OPN3, OPTN, ORC4,
PADI3, PAIP2B, PANK3, PARP16, PBXIP1, PCDH9, PCYOX1, PCYOX1L, PDE4A, PDE4DIP, PDP1, PDPK1, PELI1, PER1, PEX1, PEX3, PI4K2A, PIGH, PIK3C2A, PIK3CD, PIKFYVE, PJA2, PKD1, PKIA, PKIG,
PKP2, PLA2G15, PLAGL1, PLCG2, PLEKHB2, PLEKHM1, PLLP, PLPP1, PLXNA3, PMAIP1, PMEL, PMM1, PNPLA2, POLR3G, PPARD, PPL, PPP1R2, PREPL, PRKACB, PRKAR2B, PRKCA, PRPH, PRSS8, PTCH1, PTPN1,
PUS3, RAB11FIP1, RAB11FIP5, RAB29, RAB40B, RAB8B, RAD17, RAD9A, RAI2, RALA, RALGAPA1, RALGPS1, RANBP10, RANBP6, RASA4, RASA4B, RASA4CP, RB1CC1, RBBP5, RCBTB1, RECQL, REEP1, RETREG1, RGL1, RGS2,
RHOBTB2, RIMS3, RIOK3, RIPK4, RMC1, RNF114, RNFT1, RNFT2, RNGTT, RP2, RPAP3, RPGR, RPL3L, RPS6KA2, RPS6KA5, RPS6KC1, RTF1, RTN2, RUNDC3B, RYBP, SAPCD1, SAR1A, SAT1, SAXO6, SC5D,
SCML1, SCPEP1, SEC14L1, SECISBP2L, SEL1L, SELENOP, SENP5, SEPTIN10, SEPTIN6, SERINC1, SERPINB5, SERPINB9, SERPINE2, SERPINI1, SERTAD2, SFXN3, SH2B3, SH3BGR, SH3GL3, SHOC2, SIRT4, SLC16A1, SLC16A10, SLC17A7, SLC19A2,
SLC25A4, SLC25A44, SLC26A2, SLC2A6, SLC30A1, SLC31A2, SLC33A1, SLC35A2, SLC6A8, SLC8B1, SLC9A1, SLC9A6, SMA4, SMIM8, SNAI2, SNAP23, SNAPC1, SNAPC4, SNN, SNX1, SNX2, SOAT1, SOX9, SPAG9, SPSB3,
SPTAN1, SPTSSA, SQLE, SREBF1, SSBP2, ST3GAL5, STARD5, STK17A, STK17B, STK38L, STOML1, STON1, STRN, STX12, STX2, STX5, STX7, STXBP1, SUN1, SUSD6, SWAP70, SYBU, SYNE3, SYNGR3, SYT11,
TACC1, TAF15, TAOK3, TBC1D2, TBC1D3P1-DHX40P1, TBC1D8, TBCCD1, TBCE, TBPL1, TBXA2R, TEX2, TGFA, THAP10, THSD1, TIAM1, TIMP3, TIPARP, TMEM120B, TMEM135, TMEM41B, TMSB15A, TMSB15B, TNFAIP8, TNFSF9, TOR1AIP2,
TOX4, TPST1, TPST2, TRAFD1, TRAPPC14, TRIM2, TRIM23, TRIM52, TRIM62, TSNAX, TSPAN5, TSSK2, TTBK2, TUBA4A, TUBB2A, TUBB4A, TUFT1, TULP3, TXNIP, UBE2B, UBE2D1, UBE2H, UBE2W, UBXN7, ULBP2,
USP2, USP32P2, USP33, VAMP1, VCL, VDR, VRK3, WASF1, WASHC4, WDCP, WDR19, WDR47, WDR7, WHRN, WIPI1, WRAP53, WSB1, WWTR1, YES1, ZBED4, ZBTB43, ZBTB48, ZCCHC14, ZCCHC24, ZDHHC11,
ZDHHC11B, ZKSCAN5, ZMAT3, ZNF10, ZNF180, ZNF204P, ZNF217, ZNF23, ZNF277, ZNF324, ZNF45, ZNF654, ZSCAN32

Down in PC3 cells (692):
ABCF2, ABL1, ACIN1, ACTB, ADCK2, ADNP, ADORA2B, AIP, AKAP1, AKAP8, ALG3, ANGEL2, ANP32B, AP1S1, AP2S1, AP5S1, ARAF, ARAP3, ARF6, ARFGAP2, ARHGAP1, ARHGAP19, ARID1A, ARMCX5, ARMCX6,
ARPC4, ASXL1, ATF1, ATF5, ATF7IP, ATM, ATP5MC2, ATP6V1G2-DDX39B, AURKA, AURKB, AXL, B3GALNT1, BAG2, BANP, BCAR3, BCAT2, BCL2L1, BCL2L2-PABPN1, BCL7A, BCLAF1, BHLHE41, BICRAL, BIRC5, BNC2, BNIP1,
BPTF, BRD1, BRD3, BUB3, C11orf68, C1orf216, C2CD5, C8orf33, CAD, CASD1, CASP6, CASP8, CBR3, CC2D1A, CCDC22, CCDC51, CCDC59, CCNB2, CCND1, CD58, CDC25C, CDC27, CDC42EP1, CDC42EP4, CDC42SE1,
CDC50B, CDC7, CDCA3, CDH11, CDK12, CDK13, CDK4, CEBPD, CENPA, CENPB, CFLAR, CHEK1, CHST3, CHTOP, CIAPIN1, CIZ1, CKAP4, CLDN3, CLIP1, CLN3, CLOCK, CLPTM1, CLPX, CNOT2, CNOT3,
COA7, COG7, COIL, COL5A2, COQ9, COX10, COX20, CPSF7, CREBBP, CRTC3, CSK, CSNK1D, CSNK2A1, CTBP1, CTCF, CTDSP1, CTPS1, CUL1, CUL5, CXCL1, CYP1B1, CYREN, CYRIB, DARS1, DCAF15,
DCAF8, DCPS, DCTD, DDX17, DDX23, DDX39B, DEAF1, DENND4B, DEPDC1, DGCR8, DHPS, DHRS3, DHX30, DHX34, DIDO1, DKC1, DLG5, DNAJB12, DNAJC2, DNAJC22, DNPH1, DOLPP1, DPH1, DPM2, DRAM1,
DUS2, DUSP3, DUSP4, DVL3, DXO, DYRK1A, E2F3, E2F8, ECPAS, EEF1AKMT3, EHBP1, EHMT2, EIF5, EIF5A, ELF4, ELK3, ELOVL1, EMG1, ENO1, EP300, ERBIN, ESR1, ETV4, EXOSC10, EXOSC4,
F12, FADD, FAM111A, FAM171A1, FAM86B1, FAM86B2, FAM86C1P, FAM86DP, FAM86FP, FARSA, FASTKD2, FJX1, FLII, FMC1-LUC7L2, FOSL1, FOXA1, FOXA2, FST, FZD6, FZD8, GABPB1, GAPDH, GATAD1, GATD3, GDI2,
GEMIN4, GET3, GIN1, GINS3, GJB3, GMEB2, GNL3L, GOLPH3, GOSR1, GPR87, GPRC5C, GRPR, GSPT2, GSTZ1, GTF2IRD1, GTF3C2, GTSE1, GUCY1A1, HACL2, HAS2, HCFC1, HGH1, HGSNAT, HIPK2, HK2,
HMGA2, HMGB2, HMGXB4, HMMR, HNRNPL, HOXA10, HSP90AB1, HUWE1, IDH3G, IFIT5, IGF2BP3, IGFBP4, IGFBP5, IL27RA, IL4R, IL7R, ILF3, INAVA, INHBB, INTS14, INTS3, IRS1, ITGB4, ITGBL1, ITPKB,
JADE1, JADE2, JRK, KAT5, KAT6B, KAT7, KBTBD4, KCNN4, KDM3B, KEAP1, KHNYN, KIF15, KIF20A, KIF2C, KLHL27, KMT5B, KPNB1, KRIT1, LAD1, LANCL2, LARP1, LARP7, LIF, LIPT1, LMNB1,
LMNB2, LOC100505991, LOC101060521, LOC441155, LOXL1, LPAR1, LPAR2, LRFN4, LRIF1, LRRC37A3, LRRC41, LSM12, LSM2, LSM4, LSM7, LTBR, LUC7L2, LYRM2, MACROH2A2, MALL, MAPK13, MAU2, MCM2, MCM4, MCM5,
MCM7, MCRS1, MDC1, MDFIC, MED12, MED16, MED24, MED6, MED7, MEIS2, MEN1, MEPCE, MEST, METTL3, METTL8, MICALL1, MIR1306, MIR3658, MIR4745, MIR664B, MIS18A, MKI67, MLPH, MMACHC, MPDU1,
MRPL15, MRPL16, MRPS12, MRPS18A, MRPS18B, MRPS2, MRTO4, MSL1, MTA2, MTIF2, MTMR1, MTMR4, MYD88, MZF1, NACC2, NBN, NCOA2, NCOA6, NCOR1, NDC80, NDUFA6, NELFCD, NFIB, NFIC, NFKB1,
NFKBIA, NFYC, NLRX1, NME6, NMI, NMT1, NNMT, NOL11, NOL3, NPAS2, NPRL3, NR1H2, NR2F1, NR2F2, NRIP1, NRP1, NSD1, NSMAF, NUAK1, NUBP1, NUP205, NUP210, NUP37, NUP50, NUP62,
NUPR1, OARD1, OBSL1, OTUB1, OVCA2, OVOL2, P2RX4, P2RY2, PABPN1, PAGR1, PAIP1, PALB2, PALMD, PARP12, PARP2, PARP4, PATZ1, PAX6, PCBD1, PCBP1, PCGF1, PCNT, PDCL3, PDCL3P4, PDE1C,
PDS5B, PEF1, PEX14, PHF11, PHF2, PHIP, PHLDA1, PIAS3, PIGB, PIGC, PKNOX1, PLAU, PLAUR, PLCL2, PLEC, PLK1, PLK4, PLPP3, POGK, POLD1, POLDIP3, POLE3, POLR2E, POLR2J2, POLR2J3,
POLR2J4, POLR3B, POLR3E, POLRMT, PPAN, PPAN-P2RY11, PPIF, PPP1R8, PPRC1, PQBP1, PRC1, PRCC, PRDM10, PRKX, PRKY, PRMT1, PRMT2, PRPF31, PRRC2A, PRRG4, PSENEN, PSMC3, PSMD11, PSMD7, PTBP1,
PTPMT1, PUF60, PUM1, PUM2, PXDC1, QRICH1, QRSL1, RAB32, RABEP2, RABGGTA, RAD21, RAF1, RAI14, RANGAP1, RBBP4, RBFOX2, RBM10, RBM15B, RBM22, RBM23, RBM39, RBM4B, RBM5, RBMS1, RBPMS,
RCC1, RCC1L, RCHY1, RGS19, RIN2, RIOX2, RNF126, RNF220, RPL10, RPP38, RPRD2, RSAD1, RSL1D1, RUFY3, SAFB, SCAF11, SCAF8, SCO2, SCRN1, SEC14L1P1, SENP3, SENP6, SEPHS1, SEPTIN8, SERPINH1,
SETD1B, SETDB1, SETMAR, SF3A3, SFMBT1, SGF29, SH3BGRL3, SH3TC2, SIDT1, SIM2, SINHCAF, SIPA1L1, SLC19A1, SLC25A11, SLC25A15, SLC35F2, SLC35F6, SLC61A1, SLC7A11, SMAD1, SMAD3, SMAGP, SMARCA4, SMARCAL1, SMARCB1,
SMARCC1, SMARCE1, SMG5, SMG9, SMTN, SMYD5, SNAPC5, SNORA56, SNORA70, SNORD84, SNRNP40, SNRPB, SNUPN, SNW1, SNX5, SOCS2, SP2, SPATS2L, SPDEF, SPHK1, SPOP, SPR, SPRY1, SPRY2, SRC,
SREK1, SRRM1, SRRM2, SRSF1, SRSF4, SRSF6, SRSF8, ST7, ST7-OT3, STAG1, STAG2, STRADA, STRN4, SUPT16H, SUV39H1, SYDE1, SYK, SYNCRIP, SZRD1, TACO1, TAGLN2, TARBP2, TASOR, TBL1X, TBL1XR1,
TCEAL1, TCERG1, TCOF1, TEX264, TFAP2A, TFCP2, TFDP1, TGFB1I1, THYN1, TIA1, TIMM44, TLCD3A, TLK1, TLK2, TM9SF1, TM9SF4, TMED1, TMEM156, TMEM223, TMEM230, TMEM39B, TMEM87A, TMF1, TMPO, TNFRSF12A,
TNPO2, TNS3, TOE1, TOMM22, TOR1A, TP53I3, TPX2, TRAF3IP2, TRIB2, TRIB3, TRIM13, TRIM16, TRIM27, TRIM8, TRIOBP, TRIP6, TRPM2, TSEN2, TSPAN1, TSSC4, TTC31, TUBGCP3, TXLNA, TXN2, TXNDC15,
UBAP2L, UBE2J1, UBE2L3, UBE2M, UBE2Z, UBIAD1, UBL4A, UBR5, UBTF, UBXN8, UCK2, UNC50, UNG, UPK3BL1, URGCP, USE1, USP13, USP21, USP22, USP24, USP7, VEGFC, VEZF1, VPS54, VPS72,
WAC, WDR6, WDR74, WT1, XPO1, YAP1, YARS2, YIF1A, YJU2, YWHAE, YWHAH, ZBED1, ZBTB1, ZC3H11A, ZC3H4, ZFHX4, ZFP64, ZFPL1, ZFX, ZMYM3, ZMYM4, ZMYM6, ZMYND11, ZMYND8, ZNF148,
ZNF165, ZNF202, ZNF24, ZNF248, ZNF282, ZNF33B, ZNF512B, ZNF532, ZNF562, ZNF576, ZNF586, ZNF652, ZNF672, ZNF692, ZNF787, ZYX, ZZZ3

Up in PC3 cells (663):
AAMDC, ABAT, ABCA5, ABCB9, ABCD3, ABCG1, ABHD2, ABHD3, ABHD6, ABLIM1, ABTB2, ACSBG1, ACSL1, ACSL3, ADD3, ADM, ADRB2, AFF1, AGFG1, AGFG2, AGTPBP1, AGTR1, AHI1, AHR, AKAP13,
AKIP1, ALAD, ALAS1, ALDOC, ANGPTL4, ANKMY2, ANKRD12, ANKRD46, ANO10, ANOS1, ANXA1, APAF1, APLP2, AQP3, AREG, ARFIP1, ARG2, ARHGAP26, ARHGAP45, ARHGEF3, ARID3B, ARID4A, ARID5B, ARL14, ARL4A,
ARL4C, ARL6IP1, ASB6, ASMTL, ATF3, ATG101, ATG2A, ATG4A, ATP2B4, ATP6V1C1, ATP6V1D, ATP6V1H, ATP7A, ATP8A1, ATRN, AVPI1, BAIAP2, BAMBI, BCL6, BCORL1, BDNF, BLTP2, BMAL1, BMERB1, BTAF1,
BTG1, BTG3, C1orf116, C21orf91, C2CD2L, C3orf52, C8orf60, CA5B, CADM1, CALCOCO2, CASP9, CBFA2T2, CBLB, CCDC28A, CCN1, CCN2, CCNA1, CCNG2, CD2AP, CD55, CDC14B, CDC42EP3, CDC50A, CDK19, CDKN1A,
CDKN1C, CDKN2D, CDS1, CEBPB, CEP162, CEP68, CEP76, CFAP69, CHAC1, CHCHD7, CHKA, CHST2, CHST7, CITED2, CLDN8, CLEC16A, CLIC4, CLU, CNTNAP2, COBL, CORO1A, CPA4, CPD, CPM, CPNE3,
CREB3L2, CRIM1, CRIPT, CRISPLD2, CRY1, CSGALNACT2, CSRNP2, CSRP2, CTH, CTR9, CTSV, CXADR, CXCR4, CYB5R1, CYB5R4, CYFIP2, CYLD, CYTH1, DAAM1, DCPH1, DDIT3, DDIT4, DENND3, DEPTOR, DIP2C,
DIPK1A, DLC1, DLX2, DMXL1, DNAJB1, DNAJC1, DNAJC12, DNAJC6, DNMT3B, DOCK4, DOP1A, DOP1B, DPYSL4, DUSP1, DUSP10, DUSP14, DUSP5, DYRK3, EAF2, EEF1D, EEIG1, EFHC1, EFNB2, EHD1, EIF4EBP2,
EIF5A2, EIF5B, ELF3, ELOVL2, ELOVL4, ENDOD1, ENPP1, EPAS1, EPB41L2, EPHA4, EPHB2, EPHB3, EPPK1, EPS8, ETNK1, ETS2, EXO1, EXT1, EZR, F11R, FABP4, FAM110B, FAM117A, FAM131A, FAM13A,
FAM8A1, FBXL12, FBXO3, FBXW7, FDFT1, FERMT2, FGFR1, FLNC, FLRT3, FNBP1, FRYL, FUCA1, FYN, FZD5, G6PD, GABARAPL1, GABARAPL3, GADD45A, GADD45B, GALNT1, GAPVD1, GCA, GCDH, GDF15, GDPD5,
GEM, GFPT2, GK, GLCE, GLRX, GLS, GMCL1, GMPR, GNAI1, GNS, GOT1, GPN3, GPRC5A, GRK5, GSDMB, GSN, GTF2B, GUCY1B1, H1-0, H1-10, H2AC25, H2AC6, H2AC7, H3-3A, H3C1,
H3C10, H3C11, H3C12, H3C2, H3C3, H3C4, H3C6, H3C7, H3C8, HABP4, HAUS3, HBEGF, HECTD4, HERC1, HERC4, HERC5, HERPUD1, HIP1R, HMGCR, HMGCS1, HMOX1, HOXA1, HPS5, HS2ST1, HSP90B1,
HSPA1A, HSPA1B, HSPA2, HSPA5, HSPH1, ID2, ID2B, IDH3A, IDI1, IER5, IFNGR1, IFT20, IFT25, IFT57, IGF2R, IGSF3, IK, IL11, IL1RAP, IL33R, ING1, INSIG1, INSIG2, IQGAP1, IRF6,
IRGQ, IRS2, ISL1, ITPR1, JARID2, JUNB, KAT2B, KCNJ2, KCTD5, KCTD9, KDM4B, KIAA0513, KIAA0930, KIDINS220, KIF13B, KIF3A, KIF5C, KIFAP3, KIN, KLF2, KLHL24, KLHL26, KLHL7, L1CAM, LAMP3,
LGMN, LIMA1, LIPG, LMCD1, LOC100129518, LOC100996792, LOC613037, LOC728392, LPIN1, LRRC49, LSS, LUZP1, LYPD3, LYST, LZTFL1, MAGT1, MAK, MANBA, MAOA, MAP1A, MAP1LC3B, MAP2K3, MAP9, MAPRE2, MAPT,
MARK4, MAST3, MATCAP2, MCL1, MCTP1, MEF2C, MEGF9, MERTK, MFSD12, MGAT2, MIA3, MICA, MICB, MINPP1, MIR21, MIR3652, MIR612, MITF, MKNK1, MKNK2, MLEC, MLF1, MMD, MMP1, MMP16,
MNAT1, MOAP1, MOSPD1, MOSPD2, MPP1, MRPS31P5, MSMO1, MSRB1, MSX2, MTAP, MTM1, MXI1, MYBL1, MYH10, MYO10, MYO6, NAT1, NBEA, NCOA3, NDRG1, NEAT1, NEBL, NEDD4L, NEDD9, NEK1,
NEU1, NFIL3, NFKBIE, NHERF1, NME5, NME7, NMT2, NOSIP, NPC1, NPHP4, NPIPB11, NPIPB3, NPIPB4, NPIPB5, NR4A1, NRXN3, NUAK2, NUP58, NXF1, NXN, OASL, OPN3, OPTN, ORC4, OSBPL3,
OSBPL8, OSBPL9, PALLD, PALM2AKAP2, PAPSS1, PCDH9, PCYOX1, PCYOX1L, PCYT2, PDE4DIP, PDGFRA, PDLIM5, PDP1, PDPK1, PELI1, PEX3, PFKFB3, PGM3, PGPEP1, PGRMC2, PI4K2A, PIGA, PIK3CD, PIK3R4, PIM2,
PJA2, PKIA, PLA2G4A, PLEKHM1, PLK2, PLOD2, PLSCR4, PLXNA3, PMAIP1, PMM1, PNPLA2, POLB, PPARD, PPAT, PPFIA1, PPFIBP1, PPL, PPM1B, PPP1R2, PPP2R1B, PPP3CA, PREPL, PRKACB, PRKAR2B, PRKCA,
PRPH, PRRG1, PSME4, PTGER4, PTPN1, PTPN13, RAB11FIP1, RAB31, RAB40B, RAB8B, RAD9A, RAI2, RANBP10, RAP2A, RAPGEF2, RB1CC1, RBBP6, RECQL, REPS2, RGCC, RGL1, RGS17, RGS4, RHOB, RIMS3,
RIOK3, RMC1, RMND5A, RNASE4, RND1, RND3, RNF114, RNF24, RNFT2, ROBO1, RPGR, RPL38, RPS10, RPS11, RPS6KA2, RRAS2, RSRP1, RTN2, RUBCN, S100P, SAP30, SAR1A, SAT1, SC5D, SCML1,
SCPEP1, SEC14L1, SECISBP2L, SEL1L, SENP5, SERPINE1, SERPINE2, SERPINI1, SH3GL2, SH3GL3, SHB, SIK1, SIRT7, SKAP2, SKI, SLBP, SLC12A2, SLC16A1, SLC16A3, SLC19A2, SLC23A2, SLC25A44, SLC30A1, SLC36A1, SLC4A7,
SLC66A2, SLC9A1, SLC9A6, SLIT2, SMOX, SNAP23, SNAPC1, SNN, SOD2, SORBS1, SORT1, SOX15, SPAG9, SPATA2, SPATA2L, SPSB3, SPTAN1, SPTSSA, SQLE, SQSTM1, SREBF1, SS18L1, SSBP2, ST3GAL5, STARD5,
STAT1, STC1, STK17A, STK17B, STK38L, STK4, STOM, STX12, STX7, STXBP1, SUN1, SUSD6, SWAP70, SYBU, SYNE3, SYNGR3, SYT1, SYT11, TAOK3, TBC1D16, TBPL1, TCAF1, TEAD1, TESK2, TEX2,
TFEC, TFPI2, TGFBR3, THAP10, THSD1, TIAM1, TJP3, TLE1, TMCO6, TMEM131L, TMEM184C, TMEM260, TMEM41B, TMEM47, TNFAIP3, TNFRSF10B, TNFSF9, TNIK, TPMT, TPP2, TRAFD1, TRAPPC14, TSC22D1, TSC22D2, TSPAN13,
TTBK2, TUBA1A, TUBB2A, TUBB2B, TUBB4A, TUFT1, TWF1, TWSG1, TXNIP, UBE2B, UBE2H, UBE2O, UBE2W, UBN1, UBR2, UCP2, UGCG, ULBP2, USP33, VAMP1, VMP1, VPS13C, WASHC4, WDR19, WDR26,
WDR47, WFS1, WIPI1, ZBTB43, ZCCHC14, ZCCHC24, ZFAND5, ZFP36, ZNF204P, ZNF217, ZNF277, ZNF557, ZWILCH
